Gene set: TTC24
Species: Homo sapiens
Database: Harmonizome dataset LINCS L1000 CMAP CRISPR Knockout Consensus Signatures
Description: tetratricopeptide repeat domain 24 (NCBI Entrez Gene Database, 164118)
Link: https://ncbi.nlm.nih.gov/gene/164118
Set type: gene perturbation
Association: gene-gene associations by differential expression of gene A following perturbation of gene B
Measurement: gene expression by L1000 assay

Increased expression (250):
MAP7 AZGP1 PERP TACSTD2 ATF3 KRT7 LTF HSPA1A S100A8 SLPI YBX3 KRT14 SERPINB2 HSPB8 AREG PLK2 HSPA6 RGCC CX3CR1 BIK GADD45A S100P AMIGO2 HMOX1 HSPA8
XIC PPP1R15A SLC38A1 MSMB DNAJA1 SYNGR3 S100A9 DHRS2 HSPH1 STK26 PSAP CD55 SMPDL3A CXCL10 TPD52L1 PEG3 KRT18 KLK5 EGR1 SGK1 FOSL2 KLK10 PMAIP1 CA2 FTH1
IER5 KRT17 MYOF RAD23B OLR1 RYBP DSP ZBED2 CXCL13 NKX3-1 CDKN1A NEU1 ZNF165 CD9 NEAT1 SLC38A2 KRT23 CTSH BEX4 RBM47 H2BC12 PRNP SAT1 NAMPT INPP4B
SPATS2L GALNT14 PSCA BLNK PHLDA2 GPRC5A KRT19 TUFT1 VAMP8 ELL2 C3orf52 TPM4 TNFRSF12A HSPA4L VNN1 MAP1LC3B RNF103 SCGB2A1 NMD3 CKS2 HECA EPCAM SLC1A3 CD14 PRSS8
QPCT GAB2 SLC31A2 ISG20 PTP4A1 S100A12 SLC7A5 PROM1 GABRP TNFAIP3 BASP1 EFNA1 CCN3 SCEL TRAM1 FOLR1 LEF1 ARHGEF3 NT5E SIAH2 ABAT ANXA3 RELB S100A14 PRSS23
CLDN7 KPNA4 SOD2 PPL TM9SF3 ZDHHC11 DUSP10 EMP1 PHACTR2 DEFB1 SLC2A3 TIPARP OSR2 HSPB1 EGR2 TGFA CITED2 H1-2 CDC34 DSE CHORDC1 PON3 HACD1 RIPK2 DUSP5
KLK11 INHBA LBH ZNF394 DUSP14 SLC12A8 RND3 EIF5 RALA NRIP3 ZC3H12A EREG PDCD6 PXDC1 PICALM MYO6 RAP1GAP2 MICAL2 RAB11FIP1 PTER SERINC1 P4HA2 ECM1 OAZ3 PEG10
ZNF91 PDGFC MITF MIR22HG SIK1 CAMK2N1 AMOTL2 TNNT1 TBC1D9 HSPE1 GALNT3 CDS1 GZMK DNAJB9 IRF1 TDRD7 CCNB1IP1 MAGEA12 FOSB FDX1 DNAJB2 MCL1 TFAP2C TARS1 RHOD
DTX4 YPEL5 CST6 TEX10 PEA15 CLEC2D VLDLR IFNGR1 GTPBP8 IL1RN RIOK3 TAX1BP3 EPS8L2 TNFRSF10B FHL2 LCN2 AFF4 MYO5A IL1B MOSPD1 WWC1 SINHCAF ANTXR1 MAP9 CRYAB
TUBA4A ACP1 H2AC25 KLF6 CCNA2 TBC1D8 ETNK1 MARCHF7 GALNT7 GABARAPL1 RUNX1 SMURF1 GLRX RNF6 PRKCH SFRP4 MAGEA4 TAP1 NPC1 H2BC5 FGF13 ATG101 ARL6IP5 BUD31 COL10A1

Decreased expression (250):
CXCL14, RPS4Y1, IGFBP5, SRGN, EPHB2, FABP1, CEACAM5, NTS, CLCA1, KDM5D, EIF1AY, OLFM4, ZDHHC6, MAB21L2, OLFM1, TFF3, MYH11, NFATC3, CNN3, CEACAM7, MMP12, DCXR, ACAT2, GPA33, REG3A,
USP7, CD40, FCGBP, LCP1, DEFA6, ACSL5, PRKDC, ATP10B, DMBT1, JCHAIN, SYNM, DEFA5, COLEC12, LYVE1, IKBKE, DPYD, CDCA4, PLA2G2A, ZBTB20, DNASE1L3, ENO2, CDKN2C, LGALS1, KIF20A, MUC2,
PIR, SLC37A4, GPX2, REG1B, ARHGEF40, L1TD1, PCYOX1L, TMT1A, LANCL1, PCK1, PLAT, MGP, PITX3, SCD, SERPINE2, FXYD6, BIRC5, CDH17, CD209, KRT20, RELN, CHEK2, FASN, EMP2, NR3C2,
SORBS3, GSTA4, CDC42EP4, CCNF, MAP2K6, REG1A, GALNT10, PLN, C7, SUV39H1, PTCH1, ICMT, NES, PRDX2, ICAM2, ZBTB18, FSTL1, NOX1, CHRNA3, PRKCA, IGFBP4, HADHA, FOXM1, NSF, ATP1A2,
ZNF589, PCGF2, CRABP1, POLE2, NR2F6, STT3A, GOLPH3L, PBX1, SLC2A4RG, MAOA, CHP2, SNX11, TRMT5, DHRS11, ZNF423, SPINK4, LARS1, CBR3, ECI2, PRUNE2, VIM, ASF1B, DDHD2, FADS1, UGT2B17,
MECOM, LGALS4, LRP4, KIF15, PAPSS2, PFKL, NQO2, ZG16, ATP5MC1, TECR, IGFBP2, CPQ, LMO3, CD36, NFIB, ANP32E, COL1A2, MXRA8, ACTG2, B3GNT1, AKR1B10, AKR7A2, NIPSNAP2, ATP5PD, TSPAN7,
ADH1B, CSF2RB, HMGN2, TYRP1, MPHOSPH9, HMGB1, NEIL3, CHMP6, CIT, BMX, NUCKS1, SATB2, BCL11A, CSE1L, APOC2, NR1I2, PLSCR4, PIMREG, FLOT2, IDH2, ANK2, DMD, TMEM164, PSIP1, NME4,
FABP4, DNMT3A, AGR2, PTP4A2, RAPSN, DET1, DDX3Y, SPINK5, MFAP2, LEPR, ZFHX4, NEDD9, DPYSL3, DPEP1, MDC1, CXCL12, EFEMP1, EFEMP2, GIPC2, TNC, DDR2, ALDH9A1, CDKN1B, LEFTY1, UCHL1,
HMGB2, CASP2, GMDS, FRZB, RNASE1, CENPX, LTBP1, TIMM22, RNASEH2A, ALDH2, DLGAP5, IL17RB, MTHFD1, KANK2, CARMIL1, HNRNPL, PIGR, GATM, LIG1, NUP85, RNF186, CEP170, TMEM106C, CALML4, CIRBP,
RSAD1, MYRIP, DOK5, LYZ, KRT2, HYOU1, SLC26A3, ARAP3, CEP15, EPHB3, ADH5, THYN1, CD93, GUCA2A, RBM8A, HSD11B2, THBS1, PDGFRA, DUOX2, SULT1B1, ANGEL2, LGR5, ARL2, FCGR3B, APPBP2
